Gene list: IGFBPL1
Organism: Homo sapiens
Source: Harmonizome dataset CM4AI KOLF21J CRISPRi Gene Perturbation Atlas
Set type: gene perturbation
Association: gene-gene perturbation associations by differential expression of gene A following perturbation of gene B
Measurement: gene expression by RNA-seq
insulin-like growth factor binding protein-like 1.  (NCBI Entrez Gene Database, 347252)

Increased expression (230):
TBX21 PCDHGB3 SKOR1 SKOR2 WT1 CDKN2B TMEM100 GJB1 LYVE1 ARHGAP36 C6orf52 TOMM20L HES7 NTRK1 FOXL1 HRH4 AGTR1 SLC6A3 ALOX15 SPINK6 FGL2 CD163 PCDHB9 GFAP ASB17
TUBB8 IL2RA PRDM16 BMP3 MYO1G MRC1 CPLX3 ASGR2 CHRNB3 SERTM1 NWD1 NPIPA8 PNOC GIMAP4 PECAM1 UBE2U OR2AJ1 ARPP21 TMEM217 OR52B2 SMPX DLX4 ANKK1 FAM9B RS1
DRC11L EPOP CCDC9B GNGT2 MCHR2 TAS2R60 GPR35 RHCE OR2T8 PDC SMLR1 NOTCH2NLA CCN6 GNG14 FAM240C FAM237A H3C13 SPAAR H3C14 IHO1 CFAP107 H2BW2 TMEM266 C1QTNF9B ADRB1
CYLC2 EXOC3L4 CFAP45 TLR9 IL6 CDK9 ZIC4 CLIP4 NXPE2 IFIT2 PCDHA1 CDKN2A PGA5 HSPA6 IMPG1 GATA1 GATA3 PRG4 PDPK1 FOXD4L5 ABCB11 GPR83 IL1R1 ACTL10 SMIM22
OR9A4 CXCR2 NOX1 KLF1 SLC32A1 SPATA3 CLEC4D CYS1 TRIM55 AQP6 LCNL1 OR56A4 RPA4 MAGEA2B CCL22 GAGE10 BRDT APLNR SHOX2 RGS13 OXGR1 COL17A1 IGF2 NFYB CALU
MYADML2 ABLIM3 HLA-G ETV3L EOMES DRC7 SLC17A1 CISH UBXN10 PLAC1 CALR3 PRR35 SIDT1 SLC17A8 PPIF SCNN1D EIF5AL1 SPHKAP PRSS33 BTG4 SHISA3 RHAG SLITRK1 ISLR2 SPINT4
GALNT5 NPAS4 KCNJ12 RERGL AQP1 LANCL3 MMP13 BIN2 PGM5 CETP TMPRSS13 CD22 GNG8 SGCG KRTAP5-2 ABRA DDX53 KIF4B KRT15 LHB TBPL2 CXCL3 ARIH2 MAP1B VPS26A
CALML4 RFX3 KCND1 RNASEL RGS6 RMND5A ZNF202 ABHD15 SPRED3 DSTN CRELD1 PLD6 PNPLA7 CSTF3 EPB41L1 PARL RYR3 ZMYM3 HSD17B3 TTN SMIM19 IRF2BP2 CIRSR MND1 FBXL2
PSD3 PPP6R2 COASY SPRTN AKAP7 DYNC1LI2 PROCR SMIM17 PXDC1 VRK3 WDR31 HEATR6 ASCC1 ANKRD30BL PRXL2A SLC39A13 FIG4 DENND11 CPSF6 ANKRD36 PPM1H RPE NHLRC2 EYA1 ZNF142
TNNI3 PPP4C NAT10 RTCB RWDD2A

Decreased expression (119):
PRKAR2A SEMA6A PPP1R36 ATL2 SNCB SIT1 PIH1D1 CRHR2 STARD8 CLDN23 NRP1 IGFBPL1 KISS1R H2BC12 TMEM63C PLEKHG4 PRLR PLEKHG4B HIC2 GLP1R MUC12 ZNF704 SEMA3B PHYHIPL DNAI7
TRPC5OS PENK NOMO2 ACADL COLEC10 MS4A12 RAB27B ADAP1 DNAJC5G TMPRSS11F ADGRE5 SLC15A5 LMX1B HPCAL4 AKR7L PTGER3 WDR87 ICAM5 KCNK13 COX8C CD48 NPFF GP1BA S100B PRAF2
ELFN2 PSKH2 PRSS51 TMIE SLC31A2 TM9SF4 TMEM14C COL19A1 SFRP5 ANGPT4 IZUMO4 TUT4 SFR1 POR NAA15 UBA1 ZMAT4 ABHD17C KIF20A BATF3 MMP21 ARHGEF4 NDST2 ARHGEF33 CPM
FZD8 PREPL SNCA USP19 USP6 STAT5A ZCCHC8 AGER TTC39A DNAJB14 NUP43 SLX9 NDNF C1GALT1 CASP6 MTFMT FGFR3 CREBRF CYB561D1 DDX54 NEMP1 PLS1 ATP11C MFSD6 IQGAP1
FANCM SQLE EXO1 SH2D3C TMEM70 YBEY CHAF1A TTI1 GATAD2B SPATA21 DEPDC5 SKIDA1 QRFPR CCDC68 UBE2QL1 CHST10 TROAP CAMKV CIBAR1
